# CRCGN016_MCF10A.TP53.M_24H:H01

Organism: Homo sapiens
Source: Harmonizome dataset Carcinogenome Chemical Perturbation Carcinogenicity Signatures
Set type: small molecule perturbation
Association: gene-small molecule perturbation associations by differential expression of gene following small molecule perturbation
Measurement: gene expression by L1000 assay

1-[2,2-dichloro-1-(4-ethylphenyl)ethyl]-4-ethylbenzene 102.48 um perturbation at 24 h in MCF10A.TP53.M (Carcinogenome)

Increased expression (17):
MAP7, SPAG4, SLC37A4, TBX2, DDX19B, PPP2R2D, ABCF1, CASP10, PTCD1, SDHA, MCUR1, CTBP2, STARD7, CLN6, AIFM1, MNS1, AKR1C3

Decreased expression (30):
MSMO1, KRT14, MSN, DSG2, HMG20B, MRPS16, TMEM258, GTPBP8, JMJD6, LSM5, SEC61G, PLGRKT, HMGCR, SH3D19, NRIP1, RPL36, LOC107986346, HMGCS1, COX17, PPIC, ALDH7A1, UQCRH, TOMM20, RCN1, FBXL4,
NDUFS5, ATP5F1E, MACF1, ATP5PD, SAP30BP
